Organism: Rattus norvegicus
Source: Enrichr library DrugMatrix
Set type: genes differentially expressed in rat or human cells and tissues after a compound
Resource: https://ntp.niehs.nih.gov/drugmatrix/

Up-regulated or higher (267):
Rbm39, Sh3bgrl3, Rapgef5, Eif3a, Rab24, Ddx6, Arhgdib, Cnp, Zfp638, Mrfap1, Rpl29, Sh2b2, Eef2, Ptcd3, Brd2, Stard7, Gabarap, Tcf4, Srsf5, Il2rg, Ccni, Cxcl12, Rpl32, Ibsp, Akt1,
Dstn, Dyrk2, Eef1g, Glod5, Os9, Cd74, Msl2, Hopx, Ybx1, Arl8b, Lck, Arpc1b, Acly, Uhrf2, Fkbp5, Ogt, Fnbp1, Stk10, Mycbp2, Adamtsl2, Bri3, Tpm4, Ap2m1, Sesn1, Psme2,
Fermt3, Tacr1, Tgoln2, Fcmr, Myh9, Etnk1, Cp, Myo9b, Gdi2, Rbm3, Tmed2, Rnps1, Fmnl3, Puf60, Limd2, Mag, Hspa5, Mxd4, Rps5, Rrbp1, Popdc2, Rps6, Abcc1, Adss2, LOC120101643,
Tagln2, Rbbp7, Il16, Septin9, Slc40a1, Dennd5a, Ets1, Pcbp1, Cdk11bl1, Wipf1, Vcam1, Cotl1, Vegfa, Map2k1, Arhgap27, Adsl, Fam120a, Rab5if, Syvn1, Snn, Pkn1, Nlgn2, Id2, Ptprc, Ddx21,
Mgp, Ube2b, Tns1, Lcp1, Hmgb1, Fth1, Vmp1, Clta, Fmnl1, Eef1b2, Acta2, Pts, Ewsr1, Tsc22d1, Lsm14a, Plac8, Nob1, Mast3, Ppp3r1, Ccnt2, Tsc22d4, Eif3g, Ubl3, Wdr1, Hmox1,
Zc3h15-ps3, Stat3, Nop53, Unc93b1, Sptbn1, Atp5f1a, Lrg1, Mau2, Son, Nr2f2, Nap1l1, Glul, Cib1, Snrnp200, Atp13a1, Dusp3, Ltbp4, Ndufb8, Gnb1, Srsf11, Rps3a, Clic2, Plcg1, Sert1, Pan3,
Pgk1, Pabir1, Cd53, Pum2, Snx5, Stk38, Gda, Shisa5, Pip4k2a, Jmjd1c, Aldh3a2, Adgre5, Smap2, Galnt2, Pecr, Morc3, Rab4b, Canx, Jak3, Rpl10, Qki, Rpl12, Pecam1, Rfc1, Nrep,
Hnrnpa1, Cfl1, Zfp219, Add3, Prelid1, Vrk3, Cic, Lyz2, Zfp36l1, Mfge8, Rps17, Thada, Csrp1, Tln1, Rps20, Cnn2, Rpl6, Arf4, Smg1, Wsb2, Ccdc47, Sypl1, Ythdf3, Pon2, Rere,
Hnrnpk, Atp2b1, Pik3cd, Rpl23, Ece1, Hnrnpm, Rpsa, Hnrnpf, Mef2a, Clu, Arhgef18, Lsp1, Snx2, Tsc22d3, Gmfg, Zfp36l2, Cpne3, Blk, Cdv3l1, Akap8, Irf2bpl, LOC498277, Slpi, Rps11, Prex1,
Txnip, Bst1, Prpf38b, Uqcrh, Btf3, Fyttd1, Rps8, Fbl, Bach1, Nisch, Trim28, Ptpn18, Wbp1l, Selenow, Chd4, Tcf7, Akap17a, Rassf5, Park7, Cblb, Tagln, Rnaset2, Laptm5, Rps7-ps20, LOC641523,
Npc2, Mob1a, Notch2, Ifngr1, RT1-Da, Trim5, Ppp1ca, Snw1, Ptpn6, Atp5f1c, Pnpla2, Hectd1, Spop, RT1-DMb, C17h6orf62-ps1, Adora3, Cxxc5

Down-regulated or lower (333):
Lypla2, Calm2, Usp5, Thpol1, Incenp, Psmd5, Anxa1, RGD1565157, Mrpl28, Nap1l4, Selenof, C1qb, Kifc1, Vps29, Gtf2b, Cpeb4, Mob2, Atp5mc2, Prg2, Lgals3bp, C1qbp, Dpm2, C18h18orf32, Cops9, Pkd2,
Sod1, RGD1564906, Hmbs, Ankmy2, Eif2s3, Atad2, Ccna2, Pgam1, Katnbl1, Fcgr3a, Rec114, Capg, Urod, Ctla2a, Haus4, Ciapin1, Pole4, Kcnn4, Ghdc, Tyms, Golga7, Bcl2l13, Ucp2, Mpc1, Fcgr1a,
Atp5po, Bola3, Gpx3, Psmc5, Snx3, Cyb5a, Exosc4, Lamtor1, Shmt2, Mrpl14, Prkag1, Tnf, Tmem14c, Prdx2, Psmb7, Gsta2, Ap1s2, Psma6, Pfdn1, Pttg1ip, Pgap6, Calm3, Psmd11, Rnh1, Yipf5,
Terf2ip, Aif1, Psma2, Sft2d1, Cyb5b, Smox, Pcna, Eif4ebp1, Prc1, Psmb10, C1qc, Alox15, Rarres2, Sdhb, Alad, Tcp1, Tubb5, Spon2, Fam98a, Lage3, Ndufaf8, Mkrn1, Ctbp1, Ppp4r3a, Lrba,
Rexo2, Spc25, Mrpl17, Ckap5, Mcm4, Rps10, Cdkn2c, Nipsnap3a, Eif4e2, Kmt5a, Dnajc8, Manf, Sec11a, Pop7, Pdcd6ip, Uqcc2, C1qa, Ube2r2, Arl2bp, Nudt21, Ldha, Tmem51, Cdr2, Sdf2l1, Mogs,
Skap2, Asic3, Dnajc24, Cdc42, Gata1, Anp32e, Micos10, Hbs1l, Rrp7a, Wdr45, Eif2b4, Kansl2, Psma5, Tbca, Gadd45a, Gstp1, Lat, Ypel3, Hspe1, Mtarc2, Parl, Eif2s2, Gypc, Ssr2, C2,
Hmgb2, Prf1, Atosb, Tle5, Cox14, Slc7a7, Clec4a3, Flna, Mki67, Eef1e1, Dlgap5, Nae1, Capn15, Unc119, Prdx4, Tyrobp, Dctpp1, Tfrc, Vdac2, Sub1, Prph, Papss1, Prdx1, Slc12a2, Nup93,
Rps19, Scn4a, Tomm22, Zmat2, Aurkb, Psmc2, Gadd45gip1, Nup88, Unc50, Srd5a3, Pld2, Larp7, Nup210, Lyar, Septin5, Sp110, RGD1561181, Tuba1b, Tmcc2, Ppa1, Fech, RGD1563521, Tubb4b, Timm23, Asns,
Hspa8, Lamp1, Kansl1l, Fbxo7, Slc16a1, Fn3k, Tspan3, Actl6a, Minpp1, Swi5, Lig1, Ctss, Pfdn5, Emc10, Psmd6, Dek, Rhoc, Rack1, Kat2b, Cbx5, Nedd8, Slc3a2, Kmt5c, Cstb, G0s2,
Rheb, Kel, Ggh, Hemgn, Tmem97, Smco4, Atp5mc3, Cd63, Racgap1, Psmb9, Ndufa5, Dapk1, Kcna2, Stmn1, Rfc3, Snrnp27, Urah, LOC366772, Fam111a, Gclm, Tpd52l2, Cycs, Atp1b1, Abcb10, Bnip3l,
Sar1b, Akr1b1, Cuta, Tmem50a, Faap24, Mpst, Psmg1, Alpk3, Polr2g, Ppp1r9b, Itpa, Trir, Emb, Ndufs7, Eln, Usp18, Mybl2, Xpo7, Taldo1, LOC100912041, Cdk1, Tmem223, Psme1, Cops4, Erp29,
Rrm1, Fcna, Rnf19a, Cisd1, Clns1a, Traf3ip3, Tspan8, Vps51, Mrps5, Rai14, Rnf114, Cdca8, Dynll1, Dohh, Isca1, Serp1, Samd9, Cd36, Ccl5, Pnp, Nxt1, Ldhb, Ptpro, Dhrs11, Atp5pb,
Wbp2, Cggbp1, Kgd4, Ndufb11, Nup35, Alas2, Apeh, Rhog, Pola2, Fcgrt, Khk, Prps1, Bpgm, Ypel4, Hprt1, Cox18, Sf3b2, Mrps7, Stradb, Gins1, Bcas2, Mmp14, Ccl6, Rraga, Babam2,
Cd48, Serpini2, S100a4, Spic, Cdc45, Sars1, Tmem256, Idh3g

Gene set: Leflunomide-60 mg/kg in Corn Oil-Rat-Spleen-3d
